Gene set: Tapentadol
Species: Homo sapiens
Database: Enrichr library LINCS L1000 Chem Pert Consensus Sigs
Set type: genes differentially expressed after treatment with a drug or compound
Resource: https://maayanlab.cloud/sigcom-lincs/#/Download

Up-regulated or higher (245):
ABCA8, ABCG2, ADIRF, AHR, AKAP12, AKR1C1, AKR1C2, AKR1C3, ALDH1A3, ALDH2, ALDH3A1, ALOX15B, ANPEP, AOC1, AP1S2, AQP9, ARG1, ARHGAP26, ATP11B, ATP1A2, BASP1, BID, BNC2, C1D, C5AR1,
CA12, CA2, CALML5, CAV1, CAV2, CCDC86, CCL4, CD177, CD302, CDA, CDC20, CDC42BPB, CDC42EP4, CEBPG, CHL1, CITED2, CLC, CLU, CNPY3, COG7, COL4A5, CPM, CPS1, CRIP1, CST6,
CTH, CUX2, CWH43, CXCL6, DDX60, DEFB1, DHRS2, DHRS9, DMXL2, DSC1, DSG1, EFNB2, EGR2, EGR3, ELANE, EMP2, EMX2, ENC1, ENDOD1, EPHB6, EPHX1, EREG, ESR1, F2RL1, FAM107A,
FAM171A1, FAR2, FBXO11, FCN1, FKBP1B, FLG, FOSL2, GCLM, GLDC, GNAL, GPM6B, GPR183, GREB1, GSTA4, GSTP1, GULP1, HAL, HEPH, HERC5, HMMR, HNRNPAB, HOXB7, HPSE, HTRA1, ID4,
IDE, IFI44L, IGFBP2, IGLL1, IL11RA, IL13RA2, IL1A, IMPA2, IQGAP2, ISG15, ISYNA1, ITGAM, JAG1, KCNE4, KDM6A, KLF10, KLK11, KLK5, KLK6, KLK7, KLK8, LAMA3, LCE2B, LCN2, LDB2,
LEFTY1, LEPR, LGALS2, LRRC17, MAFB, MARCKS, MATN2, MBOAT7, MRPS16, MS4A3, MTMR2, NAP1L2, NAT1, NAV3, NDC1, NECTIN3, NEFH, NID2, NMT2, NOTCH3, NQO1, NR1H2, NR3C1, NUDT15, OLFML2A,
OPN3, OSR2, PAK1IP1, PBK, PCK1, PDE4D, PDK4, PDZD8, PER1, PER2, PEX11A, PGAM1, PHACTR1, PI3, PIR, PITX2, PLP1, PLPP1, POLR3G, PPM1B, PPP1R13B, PPP3CB, PSTPIP2, PTGER2, PYGB,
RAB5IF, RBP1, RCBTB2, RFC5, RGS20, RGS4, RHOB, RPL39L, S100A12, SACS, SCG5, SCGB2A2, SCUBE2, SDHAF3, SEC23A, SERPINB2, SGMS1, SI, SLC14A1, SLC25A11, SLC26A2, SLC26A3, SLC39A4, SMC1A, SNAP25,
SNCA, SNX24, SOCS5, SOCS6, SORBS1, SPAG1, SPARCL1, SRI, STC2, STEAP1, STMN2, STUB1, SYT1, TENM1, TFF3, THBS1, THBS4, THSD7A, TKTL1, TLR4, TMEM164, TMEM185B, TMEM187, TMEM254, TNFAIP2,
TRPC1, TSFM, TWIST1, TYRP1, UBE2D1, UCHL1, UGT2B17, USP46, USP7, VAMP3, WFDC2, WIPF1, WT1, WWTR1, XPO7, YTHDF1, ZEB2, ZFX, ZFYVE21, ZNF423

Down-regulated or lower (245):
KRT18, ZDHHC11, CCN2, FCN3, CDV3, KYAT3, KCNN4, SCD, EIF2S3, PTPRCAP, LUM, DDX3Y, ARVCF, STXBP2, ID3, SH3GLB2, RBM34, TMEM204, CD52, DMBT1, DDX5, TH, USP9Y, AKR7A2, PAX5,
PITX1, CD1C, KRT81, RPS4Y1, MAP7, SPP1, AKR7A3, ZNF586, GRB7, HK2, TRABD, ARL6IP5, GUCY1A1, EFNA1, ANXA5, EIF1AY, TCIM, MAGEA12, MXRA5, GNAS, EIF3F, S100A8, AIDA, SKAP1, TBXA2R,
SH3YL1, SFTPC, ST3GAL5, SFTPA2, TNIK, CCNC, DPEP1, CDKN1C, S1PR4, TNFSF10, MYO6, BMP4, ZBTB20, SPOCK1, PEG10, RPS17, CXXC4, SPRR3, CCT8, FXR1, EGFL6, E2F2, PABPC3, ERGIC2, IKBKE,
ISG20, HSPB7, DCN, CD163, EPHB3, FGG, MAGEA3, DLK1, HIP1R, ATP5F1E, SLC6A8, ELF5, PTGIS, C3, CCNG1, TGFB1, MMP7, GPNMB, KRT6B, AMIGO2, PCBP2, C4BPA, STAP2, RBM38, TLE5,
EPCAM, MARCO, FILIP1L, ZNF91, LIMD1, LDLR, CXCL14, BCL7A, IFI16, LRRN3, MGP, TBL1XR1, TGM2, ZNF195, APOH, FAM50A, MMP12, ASPN, GREM1, SLCO4A1, DAB2, ITIH2, ATRX, STAP1, SERPINA5,
RUNX1, BLNK, ZNF277, INSIG1, SFTPD, DKK1, ELK3, CACNA1D, GSDMB, BAG3, KCNS3, ABHD2, RAB29, TESC, METAP2, OSBPL10, RWDD1, PLEKHA5, SYNM, PODXL, HSPA8, ALCAM, KRT13, PLXND1, A2M,
SERPINB5, APOD, KDM5D, CEMIP, SPRR1B, USP13, HLA-DOB, TCN1, ACAN, PVALB, SLC12A2, RCN2, CYP21A2, F5, ATP1B3, RND3, HLA-DQA1, SPHK1, CHGB, CCNI, CCN1, KIAA0040, TIMM17B, PPP3CA, MVP,
DSG3, ADGRG6, GDI2, PLA2G2A, ACTC1, EIF4G1, RUBCNL, PERP, HOMER1, EHD3, LBH, ARG2, SCD5, TTR, FABP4, IKZF1, MSMO1, C2CD5, DUSP5, LY6E, DNAJC1, MAGEA6, CHRM3, DRAM1, GPX2,
PQBP1, FBP1, FCMR, DKK4, SCGB1A1, OAZ1, SLC35F2, WNK1, LYZ, SAMD4A, TUBB2B, ITGA6, FGF9, CIAO3, PFDN4, NFATC3, SPON2, IDO1, ANOS1, CST1, CH25H, ITIH5, TCF3, MXRA7, NUPR1,
LTB, TMEM259, ATP6V1D, COL10A1, NRN1, TMEM63A, DEFA5, ZMYND8, SORBS2, PLCB4, TACSTD2, OPHN1, TOB1, HEBP2, WASHC4, R3HDM4, CYP11B2, SERPINE2, MAN2A1, GPC3
